CPC006 SKMEL28 6H-hki-272-10.0
Homo sapiens, Enrichr library LINCS L1000 Chem Pert

Set type: genes differentially expressed after treatment with a drug or compound
Resource: https://clue.io/

Up-regulated or higher (80):
- AAK1 (AP2 associated kinase 1)
- ADH5 (alcohol dehydrogenase 5 (class III), chi polypeptide)
- ADRB2 (adrenoceptor beta 2)
- ADSL (adenylosuccinate lyase)
- AK2 (adenylate kinase 2)
- ANP32A (acidic nuclear phosphoprotein 32 family member A)
- APOOL (apolipoprotein O like)
- ARHGAP35 (Rho GTPase activating protein 35)
- ASRGL1 (asparaginase and isoaspartyl peptidase 1)
- BATF (basic leucine zipper ATF-like transcription factor)
- BTBD2 (BTB domain containing 2)
- C2CD5 (C2 calcium dependent domain containing 5)
- C5 (complement C5)
- CACYBP (calcyclin binding protein)
- CBFA2T2 (CBFA2/RUNX1 partner transcriptional co-repressor 2)
- CBLL1 (Cbl proto-oncogene like 1)
- CCDC91 (coiled-coil domain containing 91)
- CCT8L2 (chaperonin containing TCP1 subunit 8 like 2)
- CDC14A (cell division cycle 14A)
- CDH3 (cadherin 3)
- CDHR1 (cadherin related family member 1)
- CEP76 (centrosomal protein 76)
- CLPX (caseinolytic mitochondrial matrix peptidase chaperone subunit X)
- CNOT3 (CCR4-NOT transcription complex subunit 3)
- CNOT8 (CCR4-NOT transcription complex subunit 8)
- COCH (cochlin)
- COPZ2 (coat protein complex I subunit zeta 2)
- COQ8A (coenzyme Q8A)
- CRISP3 (cysteine rich secretory protein 3)
- CRK (CRK proto-oncogene, adaptor protein)
- DCAF11 (DDB1 and CUL4 associated factor 11)
- DLGAP4 (DLG associated protein 4)
- DNAJC6 (DnaJ heat shock protein family (Hsp40) member C6)
- DNTTIP2 (deoxynucleotidyltransferase terminal interacting protein 2)
- DSG2 (desmoglein 2)
- DTX2 (deltex E3 ubiquitin ligase 2)
- EIF4B (eukaryotic translation initiation factor 4B)
- ELAVL1 (ELAV like RNA binding protein 1)
- EP400 (E1A binding protein p400)
- GMNN (geminin DNA replication inhibitor)
- HLA-DQB1 (major histocompatibility complex, class II, DQ beta 1)
- HSD17B11 (hydroxysteroid 17-beta dehydrogenase 11)
- HTR2C (5-hydroxytryptamine receptor 2C)
- HTR3A (5-hydroxytryptamine receptor 3A)
- HTRA1 (HtrA serine peptidase 1)
- IFI44L (interferon induced protein 44 like)
- IL17RC (interleukin 17 receptor C)
- JUN (Jun proto-oncogene, AP-1 transcription factor subunit)
- KAT8 (lysine acetyltransferase 8)
- KIF22 (kinesin family member 22)
- KLF3-AS1 (KLF3 antisense RNA 1)
- KRIT1 (KRIT1 ankyrin repeat containing)
- LDLRAP1 (low density lipoprotein receptor adaptor protein 1)
- LRRC8B (leucine rich repeat containing 8 VRAC subunit B)
- LSM14A (LSM14A mRNA processing body assembly factor)
- MAIP1 (matrix AAA peptidase interacting protein 1)
- MARS1 (methionyl-tRNA synthetase 1)
- MNAT1 (MNAT1 component of CDK activating kinase)
- MVB12B (multivesicular body subunit 12B)
- NAXD (NAD(P)HX dehydratase)
- NOTCH1 (notch receptor 1)
- NPAS2 (neuronal PAS domain protein 2)
- NTRK2 (neurotrophic receptor tyrosine kinase 2)
- P2RY2 (purinergic receptor P2Y2)
- PHC1 (polyhomeotic homolog 1)
- PKIG (cAMP-dependent protein kinase inhibitor gamma)
- PPFIBP2 (PPFIB scaffold protein 2)
- PROM1 (prominin 1)
- PTGDR (prostaglandin D2 receptor)
- PTK2B (protein tyrosine kinase 2 beta)
- RBM15B (RNA binding motif protein 15B)
- RGS9 (regulator of G protein signaling 9)
- RPL39L (ribosomal protein L39 like)
- SEC63 (SEC63 protein translocation regulator)
- STX1A (syntaxin 1A)
- TNFRSF25 (TNF receptor superfamily member 25)
- TRIM13 (tripartite motif containing 13)
- UCP3 (uncoupling protein 3)
- XK (X-linked Kx blood group antigen, Kell and VPS13A binding protein)
- ZKSCAN4 (zinc finger with KRAB and SCAN domains 4)

Down-regulated or lower (48):
ADRA1A AGRN AHNAK ALDOA ANKRA2 ANKRD2 AP1M2 AQP1 ATP2B2 ATP5MJ ATRX BBS4 BCL7A BLOC1S1 BNC2 BTF3 CA5BP1 CALM1 CD8B CDKL3 CDKN1C CDKN2A CENPC CEP85 CRB1
CYP3A43 DHRS9 EDNRA EML3 ERBB3 FKBP1A GAS2 GATA3 GOLPH3 HCN2 HFE IL16 KIF5C MERTK MTCL1 NOL3 OLFML2B OXCT1 RAB27A RANBP9 RASGRF1 SESN1 SMC3
